Organism: Homo sapiens
Source: Enrichr library LINCS L1000 Chem Pert Consensus Sigs
Set type: genes differentially expressed after treatment with a drug or compound
Resource: https://maayanlab.cloud/sigcom-lincs/#/Download

Up-regulated or higher (243):
OAS3, CX3CR1, KRT14, PTPRN2, FCGRT, CXCL3, OSTF1, MSX1, FN1, ZNF264, CTSB, TGFBR3, TUBB2A, PSMB8, IKBKE, MT1E, IFIT1, COG7, OAS2, SRSF1, IFI44L, ID1, HAS2, DHFR, HAUS2,
CXCL8, MCL1, PCSK1N, IPO7, NUSAP1, GTF2H3, SSPN, PPA1, PSMB9, CRIP1, PLSCR4, STEAP1, LAPTM5, RBM34, KRT5, PDE4B, PRKCA, RFX5, BEX1, SUCLG2, AQP4, PRDX3, SPRR3, PTN, DLK1,
DLD, IFI6, AREG, WWTR1, GREB1, LMO2, A2M, MDK, CP, CDH2, LYN, F2RL1, TRIP6, IMPDH2, AFP, SNRPE, IRX5, LPXN, ACP6, LPAR1, VSNL1, ELOVL2, MAP3K5, RGCC, IRF7,
ENC1, GLUL, SPARCL1, ANP32E, INAVA, FOLR1, SELE, ARHGDIB, COG5, FRMD4B, LSM5, LAMC2, NREP, NRN1, BCL11A, DKK3, ADIRF, OAS1, PODXL, ARHGEF6, CD9, NPIPB3, HLA-DQA1, IFI27, SAT1,
DDX60, HSP90AA1, CHIC2, SLC47A1, MAOB, KRT19, PTTG1, ISLR, FMO2, MBOAT7, ADGRL4, HCLS1, SYNCRIP, ZFP36L2, COCH, CXCL6, MX1, TRMT2B, OXA1L, LY86, ACTA2, APLP2, RNASET2, TFF3, WFDC2,
TOMM20, NKX3-1, KCNN2, TGIF2, CTNNB1, SRGN, NRP1, C1QBP, DIRAS3, PEG3, ARMCX2, APBB2, CCNB2, ECI2, PPP1R13B, PRKAR2B, FMOD, HERC6, PCP4, B2M, NTRK2, EIF2S3, IGFBP2, GPM6B, ANXA2,
SLC35E3, RNH1, CD200, CPM, RGS4, NDP, CDKN1B, PLPP3, RBBP4, SPP1, MAF, HNRNPL, GPX1, PTX3, COLEC12, LTBP1, NR3C1, EIF5, EIF5A, TDP1, ZNF160, HMGB2, TM4SF1, ESR1, PINLYP,
ATP8B1, CCNB1, BATF3, SOX17, PHLDA1, LDB2, DAZAP2, RRM1, FGF1, MPZL2, CXCL2, SERPINA3, RAB27A, ZNF721, LRRN3, PLP1, MRPS16, CRYBG1, MGP, SERPINA5, SFRP1, ALDH1A2, CXCL12, FCGBP, SNX11,
SORBS2, NFATC4, MT1F, CXCL1, IVNS1ABP, LAMP5, CLEC11A, ZNF665, FAM107A, BPHL, BEX4, HSPD1, MYB, SLC2A3, FABP5, RAB11FIP1, IGSF1, CYP4B1, ZNF22, IFI44, PAMR1, FST, TGFBR2, MYH10, WIF1,
SIRT3, SELENOP, MX2, TF, IFIT3, ALDH9A1, SLC39A4, STT3A, DACH1, CFI, ID3, CDC20, CDC42, PCLAF, TBX3, BST2, NEDD9, CD44

Down-regulated or lower (244):
ABCC1, ABCC4, ABCC5, ABHD3, ACKR3, ACSL1, ADAMDEC1, ADCY9, AKR1C3, AKT1, AMDHD2, ANKRD27, ANXA3, ANXA4, AP3D1, APBA2, APMAP, ARMC9, ARNT2, ARPP19, ASAP2, ASS1, ATP2A3, ATP6V1G1, ATP9A,
BMP2K, BPI, BTBD3, CALML5, CAMP, CASP3, CBFA2T3, CBS, CCL19, CCND1, CCNE1, CCPG1, CD36, CD55, CD63, CD70, CDA, CDC25B, CDC34, CDR2L, CEACAM6, CEACAM8, CHAC1, CHST12, CLC,
CLIP3, CNPY3, COBLL1, CRISP3, CRISPLD2, CST6, CTSA, CXCL9, CYP1B1, CYP2D6, CYP2E1, DAAM2, DDAH1, DEFA4, DIPK1A, DMXL2, DNAJA3, DNAJB6, DRAM1, DUSP10, DVL1, EIF5B, EPB41L4B, EPHB2, ERBB3,
FADS2, FAM50A, FAM8A1, FAP, FARP1, FASN, FOXD1, FOXF1, FSD1, FUCA1, FUT1, FZD5, G6PD, GABRE, GC, GLS, GMCL1, GNA11, GNAQ, GNG10, GNG11, GPNMB, GREM1, GSE1, GTF3A,
GUSB, GYG1, GZMA, HMG20B, HMGCS1, HMGCS2, IGHMBP2, IL18, IMPA2, INPP4A, INPPL1, ITGB1BP1, KCNS3, KRT81, L1CAM, LBP, LCN2, LPIN1, LRP12, LRRC15, LSS, MAGEA3, MAGEA6, MAMLD1, MAP4K3,
MCTP1, MEST, MFAP3L, MGLL, MICU2, MID1, MN1, MNS1, MRPS2, MTX2, NAA16, NACC2, NEO1, NFATC3, NFE2L3, NFKBIE, NOTCH1, NQO2, NUAK1, NUDT9, NUPR1, NXN, OLFM4, OLFML2B, OSBPL3,
P2RX1, PALM, PAN2, PCGF3, PDE1A, PFN2, PGRMC2, PHTF2, PIEZO1, PILRB, PIR, PLA1A, PLAAT3, PLBD1, PLCB4, PLEKHM1, PLXNA1, PLXNB2, PLXNC1, PLXND1, POGLUT2, PPFIA1, PPL, PPP1R2, PPP1R3C,
PRKACB, PROM1, PXDC1, QPCT, RASA1, RCBTB1, REG1A, REG1B, REG3A, RRBP1, S100A12, S100A8, S100A9, S100P, SCD, SCN3A, SDC1, SDS, SEC16A, SEMA3C, SESN1, SH3BP4, SHB, SHOX2, SIGLEC15,
SLC12A8, SLC19A2, SLC35D1, SLC38A1, SLC38A4, SLC3A1, SLC46A3, SLC75A1, SLC7A5, SLCO4A1, SOCS1, SOCS2, SOX11, SPINK1, SRC, SRD5A1, SS18L1, ST18, STAP1, STK39, TAX1BP1, TBC1D16, TBC1D2, TBC1D9, TBCB,
TGFA, TLR4, TM4SF4, TMEM147, TMEM45A, TNIK, TOX3, TRAPPC3, TSC22D1, TUBA4A, TUFT1, TXNDC9, UBXN4, UFD1, WASHC4, WIPI1, ZFYVE16, ZMAT3, ZNF12

Gene set: Pazufloxacin
